Set: Metoclopramide-185 mg/kg in CMC-Rat-Intestine-1d
Species: Rattus norvegicus
Database: Enrichr library DrugMatrix
Set type: genes differentially expressed in rat or human cells and tissues after a compound
Resource: https://ntp.niehs.nih.gov/drugmatrix/

Up-regulated or higher (294):
Abcb6, Abcc2, Abcd3, Abhd17c, Abhd2, Acaa2, Acadm, Acadvl, Acot9, Acox1, Acta1, Acta2, Acy1, Ada, Adh1c, Adipor2, Adtrp, Agpat1, Agpat2, Agrn, Aig1, Ak3, Akr1a1, Akr1b15, Akr7a3,
Ankrd13a, Ankrd9, Anpep, Ap2m1, Apoa1, Areg, Arg2, Arl8b, As3mt, Atosb, Atp2b1, Atp5f1c, Atp5f1d, Atp5mc1, Atp5mc2, Atp5mc3, Atp5mf, Atp5pb, Atp6ap2, Bcap31, Bpnt1, Brd2, Bri3, Bsg, C13h1orf115,
C1qbp, Ca2, Calm3, Camk2b, Casp1, Casp7, Ccdc47, Cd74, Cdc42, Cdc50b, Cdh1, Cdh17, Cdhr5, Cdk11bl1, Cdv3l1, Cert1, Ces1e, Cfi, Cfl1, Chmp6, Cideb, Cisd1, Cisd3, Cldn3, Cnn1,
Commd8, Comtd1, Cotl1, Cox5a, Cpped1, Cpt1a, Cr1l, Crat, Cstb, Ctss, Cxcl16, Cyb5b, Cycs, Cyp17a1, Cyp1a1, Cyp3a9, Cyp4f6, Dapl1, Ddc, Ddx6, Decr1, Dgat1, Dhrs1, Dpp4, Dusp7,
Dync1i2, Ebpl, Echs1, Eef2, Ehd1, Ei24, Eif3h, Elovl1, Elovl6, Enpp3, Epcam, Eps8l2, Ero1a, Esd, Espn, Ethe1, Etnk1, Exoc3l4, Ezr, Fabp1, Fam120a, Fam162a, Fh, Fth1, Gars1,
Gclc, Gda, Gipc2, Glb1, Gpx2, Gsta2, Gstp1, Heph, Hmga2, Hmox1, Hsd17b2, Hspa5, Hypk, Ifngr1, Ints13, Itgb4, Jchain, Klf4, Kti12, Lamp1, Lamp2, Ldha, Ldhd, Lgals3, LOC366772,
Lypla2, Mal2, Maob, Map2k1, Marchf6, Mavs, Mcrip2, Mdh2, Me1, Mpnd, Mpp1, Mrpl17, Mrps9, Msmo1, Mtarc2, Mtmr4, Muc2, Mvd, Ncln, Ndufa3, Ndufb5, Ndufb7, Ndufs7, Nfe2l2, Nherf1,
Nomo1, Nqo1, Nr1h3, Osgin1, Papss2, Pdlim1, Pgap4, Pgk1, Pgm2, Phospho1, Plac8, Plekha1, Plin3, Plpp2, Pmm2, Ppa1, Pparg, Ppp2r5c, Prap1, Prdx1, Prr13, Prr15, Prxl2b, Psma1, Psma4,
Psme2, Ptgr1, Pttg1ip, Rab8b, Ralb, Rbm8a, Reep6, Rfk, RGD1564906, RGD1565157, Rmdn3, Rmnd5a, Rnasek, Rnasel, Rnf10, Rnf128, Rpl23, Rps11, Rps15, Rps8, Rraga, RT1-DMa, S100g, Sc5d, Scarb1,
Scnm1, Sctr, Sdcbp, Sdhb, Sft2d2, Slc13a2, Slc16a3, Slc22a1, Slc22a18, Slc25a10, Slc25a3, Slc25a45, Slc2a2, Slc31a1, Slc39a4, Slc3a1, Slc40a1, Slc44a4, Slc4a4, Slc4a7, Slc6a4, Slc9a2, Smco4, Sod2, Xdh,
Sptbn1, Ssr2, Stat3, Stt3b, Sulf2, Sult2b1, Sumo3, Tagln2, Taldo1, Tardbp, Tes, Tfg, Tgoln2, Tm4sf4, Tmbim6, Tmed4, Tmem65, Tnfsf13, Tnip1, Tomm22, Tpt1, Trpv6, Tsc22d4, Tsen34, Tspan3,
Ttc19, Tubb4b, Ube2l3, Ubr7, Ucp2, Ugdh, UGT1A6, Ugt2b7, Unc5a, Uqcrh, Usp14, Vdac2, Vdac3, Vps4a, Wbp2, Wdfy1, Wsb2, Ybx1, Zg16

Down-regulated or lower (306):
Acads Acp5 Adora3 Ahcy Akr1c14 Aldh18a1 Aldh3a2 Anxa1 Anxa5 Aoc3 Arpc1a Atp13a1 Atp5f1a Atp5po Babam2 Banf1 Bcas2 Brox C17h6orf62-ps1 C18h18orf32 C1qa C1qc Calm2 Canx Capn15
Cav1 Ccl11 Ccl6 Cdc50a Cdk19 Cela1 Cept1 Cggbp1 Cldn7 Clic5 Clps Cmbl Cnot8 Col18a1 Col4a1 Col4a5 Col6a1 Col6a3 Copa Cope Cops4 Cox7b Coxfa4l3 Cpa1 Cpb1
Csrp1 Ctbp1 Ctla2a Cul3 Cxcl12 Dapk1 Dctpp1 Ddx27 Ddx50 Dek Dhrs7 Dnajc15 Dnase1l3 Dstn Dynll1 Si Eef1b2 Eif2s1 Eif2s2 Eif4a1 Eif5 ELA2 Eln Ergic1 Fhl1
Flna Fxyd3 G3bp2 Gabarap Gadd45a Gdi2 Ghdc Gk Glod5 Glul Grpel1 Guk1 Herpud1 HIAT1 Higd2a Hipk1 Hmgb2 Hnmt Hnrnpa1 Hnrnpk Hopx Hprt1 Hrg Hspa8 Hspe1
Htra1 Ibsp Idi1 Igfbp3 Igfbp5 Inhbe Itm2c Itpa Kansl1l Kdelr1 Kdelr2 Kgd4 Khk Kiaa1191 Lage3 LOC100910973 LOC120101643 LOC685548 Lsm5 Ltbp4 Lyplal1 Lyz2 Mag Mat2b Metrnl
Mgat3 Mmp2 Mpc1 Mrfap1 Mrpl15 Mrpl16 Mrpl28 Mrpl9 Mrps23 Mrps24 Mrps33 Mrps35 Mrps5 Ms4a7 Muc17 Myadm Myh11 Myh9 Nap1l4 Ncoa1 Ndufb8 Cbfb Nlgn2 Nlrp6 Nnt
Notch2 Npm1 Nptxr Ntmt1 Nubp1 Nudt21 Nxt1 P4hb Pabir1 Pawr Paxip1 Pdcd6ip Pdia3 Pdlim3 Pecr Peli1 Per1 Perp Pfdn1 Pfdn5 Pgam1 Pgap6 Pgc Pitpnb Pla2g1b
Plcg1 Plpbp Pnrc2 Polr2f Pop5 Popdc2 Postn Ppp1ca Ppp1cc Prdx2 Prdx4 Prelid1 Prph Psma5 Psma6 Psmb10 Psmb3 Psmb7 Psmd2 Psme1 Ptpn18 Puf60 Pycard Rab11b Rack1
Ramp1 Ran Rarres2 Rbbp7 Rbm39 Retsat RGD1561181 Rhoa Rhoc Rnase4 Rnaset2 Rnf7 Rnpep Rpl10a Rpl12 Rpl29 Rpl32 Rpl35a Rpl39 Rpl6 Rpp14 Rpp30 Rps10 Rps17 Rps19
Rps20 Rps3a Rpsa RT1-Da Rtn1 S100a13 S100a16 Sar1b Scn4a Scn7a Sdf2l1 Sec11a Secisbp2l Selenof Selenop Septin4 Sert1 Sf3b2 Sfpq Sft2d1 Sirt7 Slc12a2 Slc15a1 Slc2a5 Slc34a2
Slc38a2 Slc5a1 Slco2b1 Sltm Snrpel1 Snx33 Son Sparc Sparcl1 Spon2 Srsf11 Srsf5 Stk10 Sub1 Sycn Sypl1 Tacr1 Tatdn2 Tbca Tceal9 Tcp1 Tff1 Timm10 Tln1 Tmed2
Tmem100 Tmem14c Tmem205 Tmem223 Tmem256 Tmlhe Tmpo Tnc Tns1 Tpm2 Trappc2l Trim28 Tspan12 Tspan8 Tubb5 Txn1 Txndc12 Tyrobp Ube2b Uqcrc2 Uso1 Usp7 Uxt Vamp5 Vim
Vps29 Vps36 Vps51 Wipf1 Ywhah Zfand6
